Organism: Homo sapiens
Source: CM4AI KOLF21J CRISPRi Gene Perturbation Atlas, Harmonizome

Up-regulated genes (306):
ACKR2, ADAMTS8, ADGRD2, AGBL1, AKR1B15, ALKBH4, ANKRD61, ARMC12, ARMCX5-GPRASP2, ASB15, ASB17, ASB4, ATG7, BAAT, BBC3, BEST3, BLCAP, BMP5, BRCA2, BTC, BTNL9, C11orf86, C1orf162, C6orf118, C7,
CABP4, CACNB2, CALHM2, CALHM3, CBX3, CD22, CD55, CD8A, CDH10, CEP57, CFAP65, CFHR3, CGNL1, CIMIP2B, CLCF1, CNTN6, COL17A1, COX7A2, COX8C, CPHXL, CRYZL1, CSDC2, CSDE1, CST4, CTSF,
CXCL16, CXCR5, CYP1A1, CYP26C1, CYP2A13, CYP2C18, CYTH2, DCP2, DDC, DDTL, DDX4, DGUOK, DIAPH3, DMRT1, DNPH1, DOCK10, DTWD2, EOMES, EPHA10, ETV2, EXOC3L4, F2, FABP1, FAM209B, FANK1,
FCN3, FIBIN, FOXP2, FREM3, FUT3, GBP2, GBP3, GDF9, GFI1B, GIMAP4, GLT6D1, GPATCH11, GPR52, GPRC6A, GRM6, GSTT2, GZF1, GZMM, H2BW1, HBZ, HCST, HDGFL2, HDHD2, HK3, HMX1,
HNRNPA0, HOOK3, HOPX, HOXC4, HPR, HPSE, HPX, HRH1, HSD17B12, ICAM2, IFITM10, IFITM2, IFNE, IL11RA, IL17B, IL20RB, IL33, IMP4, IMPG2, INSL6, ISL1, ITIH2, ITIH4, ITPA, ITPKA,
IZUMO3, KCNN4, KHDC3L, KISS1R, KLF11, KLF12, KLHL1, KRT86, LAMA4, LAT, LCP2, LDLRAD4, LGSN, LHB, LILRB3, LMO4, LOX, LPAR5, LRCOL1, LRFN4, LRRC31, LRRC55, LRRC71, LTB4R2, LTF,
LYL1, MAGEB3, MAP3K19, MAP3K5, MED10, MED26, MEGF10-DT, METTL21C, METTL4, MIA, MPIG6B, MS4A13, MSANTD2, MTMR11, MYADML2, NAA10, NAF1, NBPF1, NCOA5, NDUFA11, NEU4, NKX6-2, NLRC4, NLRP4, NOB1,
NOD2, NOTCH2NLA, NOTUM, NPFFR1, NPM1, NT5C1A, NT5C1B, NTSR1, NYAP2, OR4D1, OR52N2, OR52N4, OR9Q1, ORAI1, OXGR1, PABPC1L2B, PAGE2B, PANO1, PCDH12, PCDHA6, PCDHB4, PCDHGA2, PCDHGB4, PCYOX1, PDXDC1,
PIK3R2, PIK3R6, PIP5K1A, PITX2, PKD2, POPDC2, POU2AF1, PPP1R36, PRH2, PRMT7, PRPF39, PRR35, PRSS51, PTGER3, PXDC1, RAG2, RASA4, RASD1, RGL4, RLBP1, RPS5, RSPH10B, RTN3, S100B, SAG,
SBSN, SCAPER, SCGN, SCN5A, SEC24A, SERPINA10, SERPINB2, SH3TC2, SIGLEC16, SIM2, SLC16A2, SLC22A25, SLC22A9, SLC30A10, SLC38A3, SLC5A8, SLC9C2, SMPX, SNAP25, SOAT2, SOCS1, SPATA9, SPINK6, STARD7, STK31,
STMND1, STPG3, SVOP, SYN2, TAL2, TAS2R19, TBATA, TBX21, TBX22, TCAF2, TCAP, TDRD10, TDRD9, TM4SF20, TMEM100, TMEM182, TMEM217, TMEM33, TNFRSF13B, TNNI1, TP53INP2, TP63, TRIM60, TRPC5OS, TRPM2,
TSEN15, TSPAN2, TTLL9, TUBA1A, UBB, UBL3, UBQLNL, UBXN6, UGT1A8, USP50, VSIG10L2, VWA3A, WDR17, WDR5B, WFDC6, WFDC9, XKRX, XRCC2, ZBTB41, ZBTB46, ZBTB7C, ZBTB8A, ZC3H12D, ZMYND10, ZNF266,
ZNF324B, ZNF419, ZNF486, ZNF540, ZNF804B, ZP2

Silenced gene: WDR35
